Gene list: galantamine-4186
Species: Homo sapiens
Database: Harmonizome dataset CMAP Signatures of Differentially Expressed Genes for Small Molecules
Set type: small molecule perturbation
Association: gene-small molecule associations by differential expression of gene following small molecule perturbation
Measurement: gene expression by microarray

Increased expression (100):
- ACOT11 (acyl-CoA thioesterase 11)
- ACVR1B (activin A receptor type 1B)
- AGPAT4 (1-acylglycerol-3-phosphate O-acyltransferase 4)
- AP2A2 (adaptor related protein complex 2 subunit alpha 2)
- ARHGAP28 (Rho GTPase activating protein 28)
- ART1 (ADP-ribosyltransferase 1)
- ASIC3 (acid sensing ion channel subunit 3)
- BBC3 (BCL2 binding component 3)
- BLZF1 (basic leucine zipper nuclear factor 1)
- BMP4 (bone morphogenetic protein 4)
- CCDC186 (coiled-coil domain containing 186)
- CITED1 (Cbp/p300 interacting transactivator with ED-rich tail 1)
- CLCN7 (Cl-/H+ antiporter 7)
- COL16A1 (collagen type XVI alpha 1 chain)
- CYTH3 (cytohesin 3)
- DICER1 (dicer 1, ribonuclease III)
- DLX4 (distal-less homeobox 4)
- DNAJA4 (DnaJ heat shock protein family (Hsp40) member A4)
- DNAJB12 (DnaJ heat shock protein family (Hsp40) member B12)
- DNAJB5 (DnaJ heat shock protein family (Hsp40) member B5)
- DRD2 (dopamine receptor D2)
- ELL (elongation factor for RNA polymerase II)
- EMID1 (EMI domain containing 1)
- FAAP100 (FA core complex associated protein 100)
- FAS (Fas cell surface death receptor)
- FBXO22 (F-box protein 22)
- FBXW4P1 (F-box and WD repeat domain containing 4 pseudogene 1)
- FGF22 (fibroblast growth factor 22)
- FMO5 (flavin containing dimethylaniline monoxygenase 5)
- FRMD4B (FERM domain containing 4B)
- FUBP1 (far upstream element binding protein 1)
- FZD1 (frizzled class receptor 1)
- GGA2 (golgi associated, gamma adaptin ear containing, ARF binding protein 2)
- GLB1L (galactosidase beta 1 like)
- GLUL (glutamate-ammonia ligase)
- HBS1L (HBS1 like translational GTPase)
- HNF1A (HNF1 homeobox A)
- HNMT (histamine N-methyltransferase)
- HPS1 (HPS1 biogenesis of lysosomal organelles complex 3 subunit 1)
- HROB (homologous recombination factor with OB-fold)
- ICOSLG (inducible T cell costimulator ligand)
- IFFO1 (intermediate filament family orphan 1)
- IFITM1 (interferon induced transmembrane protein 1)
- IL22 (interleukin 22)
- IRAK4 (interleukin 1 receptor associated kinase 4)
- IRF4 (interferon regulatory factor 4)
- JHY (junctional cadherin complex regulator)
- KCNIP1 (potassium voltage-gated channel interacting protein 1)
- KLF12 (KLF transcription factor 12)
- LRP2 (LDL receptor related protein 2)
- LRP4 (LDL receptor related protein 4)
- LRRC15 (leucine rich repeat containing 15)
- LYRM9 (LYR motif containing 9)
- ME3 (malic enzyme 3)
- MLLT3 (MLLT3 super elongation complex subunit)
- MOCS1 (molybdenum cofactor synthesis 1)
- MR1 (major histocompatibility complex, class I-related)
- MST1 (macrophage stimulating 1)
- NAB1 (NGFI-A binding protein 1)
- NFKBIB (NFKB inhibitor beta)
- NOD1 (nucleotide binding oligomerization domain containing 1)
- NRP2 (neuropilin 2)
- NSD2 (nuclear receptor binding SET domain protein 2)
- NTNG1 (netrin G1)
- OGA (O-GlcNAcase)
- PDLIM5 (PDZ and LIM domain 5)
- PDZRN3 (PDZ domain containing ring finger 3)
- PIK3CB (phosphatidylinositol-4,5-bisphosphate 3-kinase catalytic subunit beta)
- PPP4R4 (protein phosphatase 4 regulatory subunit 4)
- PTPRU (protein tyrosine phosphatase receptor type U)
- PVR (PVR cell adhesion molecule)
- QTGAL (queuosine-tRNA galactosyltransferase)
- RAB26 (RAB26, member RAS oncogene family)
- RAB31 (RAB31, member RAS oncogene family)
- RANBP1 (RAN binding protein 1)
- RAPGEF2 (Rap guanine nucleotide exchange factor 2)
- RASA3 (RAS p21 protein activator 3)
- RB1 (RB transcriptional corepressor 1)
- REPS1 (RALBP1 associated Eps domain containing 1)
- RET (ret proto-oncogene)
- SERPINB9 (serpin family B member 9)
- SLC15A2 (solute carrier family 15 member 2)
- SPEG (striated muscle enriched protein kinase)
- SPPL2B (signal peptide peptidase like 2B)
- ST7L (suppression of tumorigenicity 7 like)
- SULT2B1 (sulfotransferase family 2B member 1)
- TGFA (transforming growth factor alpha)
- TLN2 (talin 2)
- TNKS (tankyrase)
- TTLL4 (tubulin tyrosine ligase like 4)
- UBR2 (ubiquitin protein ligase E3 component n-recognin 2)
- UCP1 (uncoupling protein 1)
- UTP14A (UTP14A small subunit processome component)
- VHL (von Hippel-Lindau tumor suppressor)
- WSB1 (WD repeat and SOCS box containing 1)
- ZBTB1 (zinc finger and BTB domain containing 1)
- ZBTB20 (zinc finger and BTB domain containing 20)
- ZMYM5 (zinc finger MYM-type containing 5)
- ZNF778 (zinc finger protein 778)
- ZSCAN18 (zinc finger and SCAN domain containing 18)

Decreased expression (97):
- FKBP5 (FKBP prolyl isomerase 5)
- FAM86C1P (family with sequence similarity 86 member C1, pseudogene)
- SRD5A3 (steroid 5 alpha-reductase 3)
- CCDC198 (coiled-coil domain containing 198)
- PCDH12 (protocadherin 12)
- MFGE8 (milk fat globule EGF and factor V/VIII domain containing)
- NAG18
- SULT1B1 (sulfotransferase family 1B member 1)
- ZNF528 (zinc finger protein 528)
- SORBS3 (sorbin and SH3 domain containing 3)
- RAPGEFL1 (Rap guanine nucleotide exchange factor like 1)
- SOX21 (SRY-box transcription factor 21)
- PDK4 (pyruvate dehydrogenase kinase 4)
- PLBD1 (phospholipase B domain containing 1)
- SULT1A2 (sulfotransferase family 1A member 2)
- FRMPD1 (FERM and PDZ domain containing 1)
- FBXO2 (F-box protein 2)
- KRT86 (keratin 86)
- ISYNA1 (inositol-3-phosphate synthase 1)
- TBC1D17 (TBC1 domain family member 17)
- SLC9A2 (solute carrier family 9 member A2)
- EBF2 (EBF transcription factor 2)
- ITGB7 (integrin subunit beta 7)
- NTSR1 (neurotensin receptor 1)
- PDE12 (phosphodiesterase 12)
- PDE6C (phosphodiesterase 6C)
- CBX8 (chromobox 8)
- SPTBN2 (spectrin beta, non-erythrocytic 2)
- GTF2A1 (general transcription factor IIA subunit 1)
- TNFSF12 (TNF superfamily member 12)
- TIGD6 (tigger transposable element derived 6)
- TESPA1 (thymocyte expressed, positive selection associated 1)
- MYH15 (myosin heavy chain 15)
- C22orf46P (chromosome 22 open reading frame 46, pseudogene)
- TUT1 (terminal uridylyl transferase 1, U6 snRNA-specific)
- H2AC15 (H2A clustered histone 15)
- HOXA6 (homeobox A6)
- LMO2 (LIM domain only 2)
- PROX1 (prospero homeobox 1)
- FAM53B (family with sequence similarity 53 member B)
- IL1RAPL2 (interleukin 1 receptor accessory protein like 2)
- CBLIF (cobalamin binding intrinsic factor)
- SNPH (syntaphilin)
- MED15 (mediator complex subunit 15)
- GTPBP2 (GTP binding protein 2)
- SLC4A2 (solute carrier family 4 member 2)
- LPAR4 (lysophosphatidic acid receptor 4)
- UGT8 (UDP glycosyltransferase 8)
- KANSL3 (KAT8 regulatory NSL complex subunit 3)
- SPATA1 (spermatogenesis associated 1)
- SBNO2 (strawberry notch homolog 2)
- SERGEF (secretion regulating guanine nucleotide exchange factor)
- MYO1F (myosin IF)
- TTLL1 (TTL family tubulin polyglutamylase complex subunit L1)
- ARHGEF16 (Rho guanine nucleotide exchange factor 16)
- TNS2 (tensin 2)
- S1PR1 (sphingosine-1-phosphate receptor 1)
- CBX4 (chromobox 4)
- H2AC13 (H2A clustered histone 13)
- CASP5 (caspase 5)
- SAYSD1 (SAYSVFN motif domain containing 1)
- LIME1 (Lck interacting transmembrane adaptor 1)
- CNN1 (calponin 1)
- CLTCL1 (clathrin heavy chain like 1)
- XRCC3 (X-ray repair cross complementing 3)
- ALG12 (ALG12 alpha-1,6-mannosyltransferase)
- NDRG4 (NDRG family member 4)
- PITPNM1 (phosphatidylinositol transfer protein membrane associated 1)
- TIMP4 (TIMP metallopeptidase inhibitor 4)
- KLF13 (KLF transcription factor 13)
- ZNF358 (zinc finger protein 358)
- MTSS2 (MTSS I-BAR domain containing 2)
- XAB2 (XPA binding protein 2)
- ODF2 (outer dense fiber of sperm tails 2)
- SPIDR (scaffold protein involved in DNA repair)
- CTSF (cathepsin F)
- RAB11B (RAB11B, member RAS oncogene family)
- TLN1 (talin 1)
- PLD3 (phospholipase D family member 3)
- MGP (matrix Gla protein)
- DSPP (dentin sialophosphoprotein)
- ARRB2 (arrestin beta 2)
- TEAD3 (TEA domain transcription factor 3)
- MICAL1 (microtubule associated monooxygenase, calponin and LIM domain containing 1)
- CLDN1 (claudin 1)
- KRT20 (keratin 20)
- FLJ21369
- ACE (angiotensin I converting enzyme)
- NACA2 (nascent polypeptide associated complex subunit alpha 2)
- SEMA4D (semaphorin 4D)
- PRSS53 (serine protease 53)
- IL17RB (interleukin 17 receptor B)
- LOC100287590
- STEAP4 (STEAP4 metalloreductase)
- NOCT (nocturnin)
- CORO1A (coronin 1A)
- VGF (VGF nerve growth factor inducible)
